# lapatinib DB01259 human GSE38376 sample 2586

Organism: Homo sapiens
Source: Enrichr library Drug Perturbations from GEO
Set type: genes differentially expressed after treatment with a drug or compound
Resource: http://www.ncbi.nlm.nih.gov/geo/

Up-regulated or higher (309):
PPA1, TMBIM6, KRT19, CAMK2N1, RPS11, CERS6, RPL26, MUC1, ATF4, TARP, HEBP2, TST, TXNIP, CA12, BTG1, MKRN1, DECR1, SLC2A10, RPL35, RPS5, RPL4, FAM120A, ANKRD33, CCDC9B, DBI,
CNDP2, SCGB2A1, NUPR1, HSPB1, RPS10, EIF4B, PGRMC2, CPD, GSTK1, AOC4P, CITED2, SLC25A3, MYL12B, SDHD, CMTM8, TMBIM4, RN7SL1, MRPL13, S100A6, KLHL24, DDT, PLXNB2, RAB25, KRT81, WASHC5,
DAD1, SPPL2A, PERP, RPS3, PON2, CDC42EP5, FBXO32, RPL7, CAPN13, PCBP2, TMED3, GGA1, ALDH2, PAGE2B, SRRM2, CORO1B, RPS13, DHRS3, NPC2, PPP1R11, HADH, DDIT4L, ACTG1, MLPH, RPL5,
BCKDHA, ARID5B, CTSD, MGST2, MTSS1, NOA1, INHBB, PPT1, COX5B, NDUFB5, RPL12, PRCP, ATP6V1B1, RHBDF1, NCSTN, TIMP2, SCNN1A, SASH1, SLC16A12, RPL23A, GLMP, TBATA, SMIM26, TP53INP2, RPL10A,
RPL18, RPL23, S100P, FNBP1, ATP6AP2, VTCN1, VPS51, COMMD7, ZNF486, TCHHL1, ATP6V1G1, TRPM4, DENND11, PRDX6, SPINT2, UBXN1, ATP6AP1, BCAS1, XPNPEP3, LGALS3BP, TMEM230, VGLL1, SCIN, SARAF, VAMP5,
H2BC12, RPS14, RPL27A, PDCD7, RPL41, SPECC1L, TRIM2, RAB9A, RPL3, FLOT2, RPS20, GNS, ETFA, SYBU, TSPAN5, EIF2AK1, PITX1, FOXA1, LPCAT1, LILRB1, BMP7, C17orf58, PFDN5, TMEM59, MYO5C,
TKT, REEP5, CKMT1A, LYPD3, EIF3K, H2AC25, RNF114, LRRC26, EIF2S3, RSL24D1, LAMP1, SIDT2, RPS18, SRSF5, ITPK1-AS1, DYNLRB1, RPS17, EEF1G, MB, RAB7A, SPDEF, RPL23AP64, GOLPH3, MUCL1, CCDC6,
CXXC5, AMY1C, TMEM87A, CITED4, RPL31, ANKRD13A, EIF3H, CD151, RPS19, ATP9A, PABPC1, XBP1, WBP2, GPNMB, RPSA, NOP53, SLC2A1, CRYAB, RPL13A, USP49, TPT1, PROM2, CLCN7, RPLP2, LITAF,
PAGE2, PGM5, CRIP2, IRX3, ABHD17C, WASHC1, RPL37A, AHNAK, COPA, EDN1, EIF3F, STOM, KLHDC2, AKR1A1, RPLP0, RPS28, GLTP, VIPR1, SAT1, VAMP8, COBL, MCCC1, GARRE1, RPLP1, SUMF2,
ERBB2, ADIRF, PRSS8, RPL30, MYL12A, KLF9, CCNI, EIF3L, UBC, HIBADH, TACC1, B2M, CD24, RPS23, RPL13AP20, ELAPOR1, TM9SF2, SERF2, SCGB1D2, RPL15, MCEE, PTTG1IP, RHPN2, ACSL1, SDHA,
CTSL, QARS, OSBP, SELENBP1, JUND, OSER1, TSPAN9, RXRA, NDUFV1, RTRAF, RPL22, TAX1BP1, EEF2, TMEM258, EEF1A1, RPS2, TM7SF2, TMEM179B, YIPF3, RPUSD4, CYP4B1, CRACR2B, SLC25A51, ELF3, MDH2,
SMIM14, HIGD2A, RPS3A, GHITM, RAB11A, SLC44A2, TSPO, WIPI1, PRDX3, SRARP, CPE, S100A4, TACSTD2, ESYT2, NUCB1, RAB17, CAPN1, RPS6, NCOA4, KRT7, PSAP, DSTN, SUN2, ACADM, GRB7,
STARD10, SUSD2, CD55, PTPRF, PRDX5, FTL, FBLN1, P4HB, SSR4

Down-regulated or lower (291):
PDCD5, NUDC, MAL2, PFN1, PUS7, PSMB3, SAPCD2, HES4, EEF1A2, DDX21, DKC1, POMP, CCT8, SLC16A3, LDHA, SRSF2, CDC20, SOD1, SLC5A6, HSPD1, HNRNPD, ASPM, RPL39L, VDAC3, GLO1,
HMGN1, DHRS2, CDCA5, PUF60, IMP4, PTTG1, COX17, SAE1, ODC1, TOMM40, CCND3, ATP5ME, ADCY3, TRA2B, RPP21, ID3, TOMM5, F12, CCND1, PSMB1, CYB5B, TXN, CMC2, RPL27, SNRPG,
KIFC1, H19, SQLE, CCNF, HNRNPA2B1, RPS24, UCK2, DNAJC9, DCTPP1, S100A8, LAMC1, HSPH1, MCM6, NPM3, ADISSP, GPX4, GAPDH, TUBA1C, BRIX1, PRDX4, RBM14, PGRMC1, DNMT1, LMNB2, RPL36AL,
RPN1, PTTG3P, TMSB10, PSMB6, FH, DNAJA1, MDC1, MRPL51, H2AZ1, MCUB, STIL, SNRPF, MT1A, ATP5MF, E2F2, RFC4, HMGB2, YWHAH, PSMC1, ATOX1, MRPL36, RRM1, MRPS6, RPS21, SNRPA1,
ENO1, PRDX1, GNAS, ROMO1, ATP5F1B, ECT2, HSPA1B, SCD, MAT2A, MELK, GALK1, CPS1, CENPN, HNRNPAB, HSP90AB1, SACK1D, NOL7, SLIRP, CKS1B, TK1, CEBPB, PRC1, STRA13, NDUFA1, H4C3,
NUCKS1, SUPT16H, CLEC2D, ATP5MC1, MALSU1, CCNB2, EBNA1BP2, TUBB, ARL6IP1, HMGCS1, ATP5PF, RPS25, MSH6, HSP90AA1, HSP90B1, TMEM147, KPNB1, TFRC, NEK2, BOLA3, EZR, HSPA8, UBE2T, NXT1, CCT2,
CENPF, ACTB, PSMA5, UQCRH, MT1X, YWHAQ, LDLR, PARP1, PSMB7, NUSAP1, ARHGAP27P1, NDUFB2, CALM2, EPCAM, GOT2, BOP1, NOL11, MRPL18, TGFB3, PCMT1, SNRNP25, ATP5PD, EIF3B, NFKBIA, ZMIZ1,
DDX1, TOP2A, RPS16, CALM1, RANBP1, RPS12, MRPS28, SNRPD2, DEK, UQCC2, DNAJB11, NAA20, MYC, OAZ1, VKORC1, HCFC1, LAMA5, SEM1, RPL13AP3, PSMA6, CDK1, CDKN3, NDUFA12, RPL6, POLR2F,
MT2A, MCM7, FAU, SNAR-A1, AKR1D1, POLE3, ORM1, EIF4A1, ANP32B, PSMD12, PPIAL4A, ILF2, CHCHD10, COX7B, SEPTIN9, AP2S1, ADSL, TUBA1A, STIP1, COX7A2, RNA28S5, AURKAIP1, ATP5F1EP2, ATAD2, HSPA1A,
TRIP13, CENPW, PARK7, RACK1, SLC25A5, MRPS17, GLDC, CKS2, ELOVL6, TUBA1B, GSPT1, CHCHD4, ACLY, LGALS1, AURKA, ITPR3, PTGES3, CDC25B, GINS2, LRATD2, NOP56, KPNA2, NAXE, MIF, HSPE1,
IMP3, UBE2C, TFDP1, ELOC, CSE1L, S100A9, FERMT2, TAGLN2, NEDD8, XPO1, FEN1, NME1, UBE2M, EIF1, GLRX5, UBB, CDC45, RAB5IF, GTPBP4, TPI1, CLPTM1L, PNP, RPS7, PCBP1, KIF20A,
BANF1, RPL24, BOLA2, NDUFB8, TUBB4B, MANF, TYMS, DDX39A, TMA7, RPL35A, SEC61G, RPA3, SNRPB, TMSB4X, SDF2L1, NDUFS5

Study: GSE38376
